Organism: Homo sapiens
Source: Enrichr library LINCS L1000 Chem Pert
Set type: genes differentially expressed after treatment with a drug or compound
Resource: https://clue.io/

Up-regulated or higher (41):
- ABHD2 (abhydrolase domain containing 2, acylglycerol lipase)
- ACSBG1 (acyl-CoA synthetase bubblegum family member 1)
- AIMP2 (aminoacyl tRNA synthetase complex interacting multifunctional protein 2)
- AKR1C1 (aldo-keto reductase family 1 member C1)
- AMDHD2 (amidohydrolase domain containing 2)
- ASAP3 (ArfGAP with SH3 domain, ankyrin repeat and PH domain 3)
- ATF4 (activating transcription factor 4)
- B3GALT2 (beta-1,3-galactosyltransferase 2)
- BABAM2 (BRISC and BRCA1 A complex member 2)
- BBS7 (Bardet-Biedl syndrome 7)
- BBX (BBX high mobility group box domain containing)
- BTC (betacellulin)
- C6orf62 (chromosome 6 open reading frame 62)
- CAMKK2 (calcium/calmodulin dependent protein kinase kinase 2)
- CAND1 (cullin associated and neddylation dissociated 1)
- CARMIL1 (capping protein regulator and myosin 1 linker 1)
- CD24 (CD24 molecule)
- CHST3 (carbohydrate sulfotransferase 3)
- CIAO1 (cytosolic iron-sulfur assembly component 1)
- CLDN7 (claudin 7)
- CPS1-IT1 (CPS1 intronic transcript 1)
- CSPG4 (chondroitin sulfate proteoglycan 4)
- CTNND1 (catenin delta 1)
- DPYSL4 (dihydropyrimidinase like 4)
- EHMT1 (euchromatic histone lysine methyltransferase 1)
- ERG (ETS transcription factor ERG)
- EVA1B (eva-1 homolog B)
- FN1 (fibronectin 1)
- FOXP3 (forkhead box P3)
- FXR1 (FMR1 autosomal homolog 1)
- GCAT (glycine C-acetyltransferase)
- GOLPH3L (golgi phosphoprotein 3 like)
- GPATCH8 (G-patch domain containing 8)
- ITFG2 (integrin alpha FG-GAP repeat containing 2)
- JMJD6 (jumonji domain containing 6, arginine demethylase and lysine hydroxylase)
- LOXL1 (lysyl oxidase like 1)
- MYDGF (myeloid derived growth factor)
- NPAS1 (neuronal PAS domain protein 1)
- PNLIPRP2 (pancreatic lipase related protein 2 (gene/pseudogene))
- PPAN (peter pan homolog)
- PRKAR1B (protein kinase cAMP-dependent type I regulatory subunit beta)

Down-regulated or lower (56):
ACD AKAP13 ALDH9A1 ANKRD12 ASRGL1 BAG3 CAPG CDK16 CDK17 CLEC1B CMAS COLGALT2 CYP3A43 DTNA EFCAB11 EIF1AX ENDOU EPAS1 FRZB GAPDH HNRNPA3 HTR5A HUS1 KAZN LDLRAP1
LHCGR LMX1B MARS1 MLEC MOG MPZL1 NPHS1 NPRL3 NR3C1 NRIP3 OGDH P2RY13 PAH PARM1 PCBD1 PHKA1 POGLUT2 PPP1R14B PPP1R7 PRPSAP2 PSG1 SNX11 SYT11 TBC1D1 TGFB2
TGM1 TOMM34 TOX4 TXNRD1 WASHC3 ZNF443

Gene set: CPC013 SKB 24H-st019366-10.0
